CPC006 TYKNU 6H-bms 299897-10.0
Homo sapiens, Enrichr library LINCS L1000 Chem Pert

Set type: genes differentially expressed after treatment with a drug or compound
Resource: https://clue.io/

Up-regulated or higher (60):
- AAK1 (AP2 associated kinase 1)
- ABCC6 (ATP binding cassette subfamily C member 6)
- ABCC8 (ATP binding cassette subfamily C member 8)
- ABHD2 (abhydrolase domain containing 2, acylglycerol lipase)
- ADO (2-aminoethanethiol dioxygenase)
- AKR1C1 (aldo-keto reductase family 1 member C1)
- ALDH1A3 (aldehyde dehydrogenase 1 family member A3)
- ALDH6A1 (aldehyde dehydrogenase 6 family member A1)
- APAF1 (apoptotic peptidase activating factor 1)
- APOC4 (apolipoprotein C4)
- ARTN (artemin)
- ASGR2 (asialoglycoprotein receptor 2)
- ATF4 (activating transcription factor 4)
- ATP6V0E2 (ATPase H+ transporting V0 subunit e2)
- ATXN7L1 (ataxin 7 like 1)
- AVPR1A (arginine vasopressin receptor 1A)
- BABAM2 (BRISC and BRCA1 A complex member 2)
- BAG5 (BAG cochaperone 5)
- BLNK (B cell linker)
- BRCA2 (BRCA2 DNA repair associated)
- CALM1 (calmodulin 1)
- CAST (calpastatin)
- CCL5 (C-C motif chemokine ligand 5)
- CHMP4A (charged multivesicular body protein 4A)
- CIB2 (calcium and integrin binding family member 2)
- CLDN7 (claudin 7)
- CLTB (clathrin light chain B)
- CRYZ (crystallin zeta)
- CYB5R4 (cytochrome b5 reductase 4)
- CYP1A1 (cytochrome P450 family 1 subfamily A member 1)
- DAP (death associated protein)
- DUSP14 (dual specificity phosphatase 14)
- EHMT1 (euchromatic histone lysine methyltransferase 1)
- EIF1AX (eukaryotic translation initiation factor 1A X-linked)
- EPS8 (EGFR pathway substrate 8, signaling adaptor)
- ERG (ETS transcription factor ERG)
- FAM222B (family with sequence similarity 222 member B)
- FEZ2 (fasciculation and elongation protein zeta 2)
- FGF5 (fibroblast growth factor 5)
- FMO2 (flavin containing dimethylaniline monoxygenase 2)
- GAP43 (growth associated protein 43)
- GNL3L (G protein nucleolar 3 like)
- GYG2 (glycogenin 2)
- GYPA (glycophorin A (MNS blood group))
- GYS1 (glycogen synthase 1)
- HCG4B (HLA complex group 4B)
- HDLBP (high density lipoprotein binding protein)
- HNRNPH2 (heterogeneous nuclear ribonucleoprotein H2)
- HOOK2 (hook microtubule tethering protein 2)
- ITCH (itchy E3 ubiquitin protein ligase)
- KPLCE (KPRP N-terminal and LCE C-terminal like protein)
- NCK1 (NCK adaptor protein 1)
- NTRK2 (neurotrophic receptor tyrosine kinase 2)
- PUM2 (pumilio RNA binding family member 2)
- RAB31 (RAB31, member RAS oncogene family)
- RSU1 (Ras suppressor protein 1)
- TBC1D31 (TBC1 domain family member 31)
- TMEM258 (transmembrane protein 258)
- VPS26C (VPS26 endosomal protein sorting factor C)
- WDR26 (WD repeat domain 26)

Down-regulated or lower (99):
ACAA2, AGPAT1, AKAP13, ALDH9A1, ALDOA, ANKRD12, ANXA2P1, ANXA2P2, AREG, ARHGAP12, ARHGAP33, ATP2B2, ATP6AP2, ATP6V1A, BAHCC1, BICD2, BNIP3, BTBD7, CCNC, CDH4, CEND1, CHML, CHRNG, CLDN18, CLEC1B,
COPS7B, COPS8, COPZ1, CROCCP3, CYLD, DICER1, DIDO1, DPT, DTNA, DYRK1B, ENDOU, ESF1, ETS1, GABPB1, GMNN, GOLT1B, H2AC4, H2BC8, HAVCR1, HBB, HDGFL3, HFE, HLA-DRA, HMOX1, HSPG2,
HUNK, HUS1, IDH3A, IFNGR1, IGHMBP2, IL1R1, IL22RA1, IL27RA, IL6ST, ITCH, ITGA10, KCNK15, KCTD7, KDM4A, KLF9, KLHL26, KRT16, LPCAT4, METRN, MIA2, NAV2, NPAS2, NRIP3, NRXN2, NUP88,
OGFRL1, P2RY14, P2RY2, PDE4DIP, PHKA1, POU4F2, PPFIBP2, PPIA, PREPL, PTMA, RADX, RAP2C, RBCK1, RBKS, SLC25A13, STX4, SYNRG, TAF6, TBC1D1, USP15, USP7, WASHC3, WWC2, XPO6
